Organism: Mus musculus
Source: Enrichr library RNAseq Automatic GEO Signatures Mouse
Set type: genes differentially expressed between conditions of a GEO RNA-seq study

Up-regulated or higher (250):
1700025G04Rik, Abcb1a, Abcb1b, Adam19, Adgre5, Adora2a, AIM1, Ank, Apobr, Apol7e, Aqp9, Arl4c, Arl5a, Arl5c, Armc7, Arsb, Atp8b4, Atxn1, B4galt1, Bbc3, Bcl2, Bltp3b, Calm2, Camk1d, Capn2,
Ccr2, Ccr5, Cd28, Cd38, Cd44, Cdca7l, Cdh1, Cemip2, Chd7, Chst11, Chsy1, Cipc, Clstn1, Cpne3, Crim1, Crip1, Cst7, Ctla2a, Cxcr3, Cxcr6, Dapk2, Dbf4, Dennd3, Dennd4c, Dkc1,
Dock5, Drc1, Dse, Ehd3, Entpd1, Eomes, Epop, Epsti1, Errfi1, F2r, F2rl1, Fam111a, Fam174b, Fam234a, Fgd6, Fgf13, Fhl2, Fibcd1, Fzd5, G0s2, Gem, Glipr2, Gne, Gng2, Golm1,
Gpr155, Gpr174, Gpr183, Gprin3, Gpsm2, Gramd2b, Gvin2, Gzmm, Haspin, Hdgfl3, Herc3, Hgsnat, Hid1, Hs3st3b1, Dap, Ifitm10, Ifnar2, Ifngr1, Ighd, Ighm, Igsf23, Il10ra, Il10rb, Il18rap, Il2rb,
Il4ra, Il7r, Inpp1, Inppl1, Iqgap2, Iqsec1, Itgb1, Itm2a, Jaml, Jpt1, Katnb1, Kbtbd11, Kcnc1, Kcnk5, Kctd12, Klf3, Klra10, Klra3, Klra5, Klrd1, Klrk1, Lair1, Lats2, Lax1, Lgalsl,
Lpxn, Ltk, Ly9, Malt1, Map2, Map3k8, Mapre2, Mcoln2, Me2, Mef2a, Mfsd6, Mgat1, Myo10, Myo1f, N4bp1, Nab1, Nbeal2, Ncf4, Nefh, Nek7, Nfatc2, Nkg7, Nmnat2, Nod1, Nptn,
Tec, Nrarp, Nsg2, Nsmaf, Nucb1, Nudt4, Osbpl6, Ostf1, Otulin, Pacsin2, Pde2a, Pde7a, Pear1, Pfkp, Phf19, Picalm, Pik3ap1, Pik3r5, Pim2, Pkp4, Plaat3, Plac8, Plek, Plekhg3, Plekhm3,
Pogk, Pou6f1, Ppm1j, Ppp3ca, Prelid2, Prf1, Prkar2a, Prr13, Ptpn22, Ptpn4, Pvrig, Pxylp1, Racgap1, Reck, Rhoq, Rnf125, Rnf138, Rnf157, Rnf19b, Rttn, Rundc3b, Runx2, Samd3, Scart2, Selenon,
Sell, Sema4a, Sema4d, Serpinb6b, Serpinb9, Sfxn1, Sgk1, Sgsh, Sh2d1a, Sh2d3c, Sidt1, Slamf6, Slamf7, Slc16a2, Slc16a5, Slc9a7, Sntb2, Spin2c, Srgn, St3gal6, St6galnac4, St8sia4, Stat4, Syngr2, Sytl2,
Tbl2, Thtpa, Tm6sf1, Tmem131l, Tmem71, Tnfaip8, Tnfsf10, Tnfsf14, Tnfsf8, Trbv3, Trio, Ttc39b, Ttc7b, Txnrd1, Ubash3b, Ugcg, Ust, Vars1, Vipr1, Wdr95, Wipf1, Xtbd1, Ybx3, Zfp296, Zyx

Down-regulated or lower (250):
4930523C07Rik, Abca3, Ccr9, Acp5, Actn1, Actn2, Adcy6, Adgrg5, Adgrl1, Afap1, Agl, Ago2, Ahi1, Akap12, Aldh2, Aldh3b1, Als2cl, Amigo2, Ampd1, Ankrd55, Anxa5, Arf3, Arhgap20, Armcx1, Armcx6,
Bach2, Basp1, Baz2b, Bcl6, Bmf, Cacng4, Calcoco1, Calcrl, Camk4, Ccm2, Ccr7, Cd1d2, Cd200, Cd226, Cd3g, Cd7, Cd81, Cd9, Cdk17, Cdyl2, Cep170, Cep97, Cers6, Chst15, Cnn3,
Cripto, Crispld2, Cry1, Csnk1e, Ctsl, Cul7, Cxxc5, Cyb5a, Ddc, Dip2c, Dlg3, Dlg4, Dnajc10, Dnm2, Dnmt3a, Dpp4, Dtx1, Ece1, Egr1, Egr2, Eif2ak3, Elfn2, Elk4, Emb, Emid1,
Eng, Ephb6, Ephx1, Etv3, Ext1, Fam168a, Fas, Fbrs, Flnb, Fmo1, Foxo3, Frat2, Gimap3, Glcci1, Gpr55, Gpr68, Gpr83, Gprasp1, Gprasp2, Gprc5b, Gramd1b, Gria3, Gsn, Gtf2ird1, H2-Ob,
Heg1, Hivep3, Hsdl1, Hspa4l, Icos, Id2, Ier5, Ifngr2, Ift80, Igf2r, Igfbp4, Iigp1, Ikbke, Ikzf2, Isg15, Itga4, Itgae, Itgb3, Itgb7, Itih5, Izumo1r, Jup, Kcna2, Kcnh2, Kcnn4,
Kdm5b, Kifc3, Kit, Lad1, Ldhb, Lef1, Lrp5, Lrrc8a, Maml3, Marcksl1, Mbtps1, Med13l, Mex3a, Mex3b, Minpp1, Mtss1, Nab2, Ncf1, Ndrg2, Nfkbia, Nr4a1, Nr4a3, Nrip1, Ntn4, Id3,
Osbpl8, P2rx7, Panx1, Pag1, Patj, Pcnx1, Pde4d, Pdzd4, Pecam1, Ggt1, Pld3, Plekhg2, Plekho1, Plscr3, Podnl1, Ppm1b, Ptprf, Qser1, Qsox1, Rab11fip1, Rab3ip, Ramp1, Rarg, Rasal1, Rasgrp1,
Rbm24, Rest, Rgcc, Rnf167, Rnf19a, Rora, S1pr1, Sall2, Samhd1, Satb1, Selenop, Serinc5, Sesn1, Sfmbt2, Sgip1, Sh3pxd2a, Sik1, Sipa1l1, Slamf1, Slc19a1, Slc60a1, Slc6a19, Slfn5, Sox4, Spint2,
Sptan1, Sptbn1, Ssbp3, St3gal1, Stat5a, Stat5b, Stx6, Susd3, Synj2, Syt11, Tagap, Tank, Tap2, Tbc1d31, Tcf20, Tdrp, Tesc, Tet1, Timp2, Tle1, Tmcc3, Tmem120b, Tmem131, Tmem154, Tmie,
Tnfrsf14, Tnfrsf9, Tnik, Tox, Tpcn1, Trbc1, Treml2, Trib2, Trpm1, Tspan32, Ttc3, Tubb3, Tusc3, Twsg1, Txndc15, Ubac2, Ube2r2, Usp6nl, Vangl2, Wls, Zfp827, Zfta, Zfyve28, Zscan2, Zswim4

Gene set: Eomes-Dependent Leads Acquisition Traits GSE124913 1
Study: GSE124913
